Gene list: CRCGN009_HEPG2_24H:I08
Species: Homo sapiens
Database: Harmonizome dataset Carcinogenome Chemical Perturbation Carcinogenicity Signatures
Description: (3r,4r,5r,13ar,13br)-4,5-dihydroxy-3,4,5-trimethyl-4,5,8,10,12,13,13a,13b-octahydro-2h-[1,6]dioxacycloundecino[2,3,4-gh]pyrrolizine-2,6(3h)-dione 10.62 um perturbation at 24 h in HEPG2 (Carcinogenome)
Set type: small molecule perturbation
Association: gene-small molecule perturbation associations by differential expression of gene following small molecule perturbation
Measurement: gene expression by L1000 assay

Increased expression (35):
- CYCS (cytochrome c, somatic)
- MNAT1 (MNAT1 component of CDK activating kinase)
- ANO1 (anoctamin 1)
- CHMP6 (charged multivesicular body protein 6)
- AMDHD2 (amidohydrolase domain containing 2)
- LCN2 (lipocalin 2)
- AGL (amylo-alpha-1,6-glucosidase and 4-alpha-glucanotransferase)
- ABCC5 (ATP binding cassette subfamily C member 5)
- STXBP2 (syntaxin binding protein 2)
- CEBPD (CCAAT enhancer binding protein delta)
- HOXA10 (homeobox A10)
- PRR15L (proline rich 15 like)
- FZD7 (frizzled class receptor 7)
- HSPA1A (heat shock protein family A (Hsp70) member 1A)
- GPER1 (G protein-coupled estrogen receptor 1)
- MYBL2 (MYB proto-oncogene like 2)
- GNAI1 (G protein subunit alpha i1)
- NUP133 (nucleoporin 133)
- GATA2 (GATA binding protein 2)
- PLSCR3 (phospholipid scramblase 3)
- DYRK3 (dual specificity tyrosine phosphorylation regulated kinase 3)
- DCUN1D4 (defective in cullin neddylation 1 domain containing 4)
- RHOA (ras homolog family member A)
- KIF20A (kinesin family member 20A)
- SERTAD2 (SERTA domain containing 2)
- IKBKE (inhibitor of nuclear factor kappa B kinase subunit epsilon)
- SIX1 (SIX homeobox 1)
- EPHA3 (EPH receptor A3)
- LPAR2 (lysophosphatidic acid receptor 2)
- COPS7A (COP9 signalosome subunit 7A)
- CHN1 (chimerin 1)
- ATP7B (ATPase copper transporting beta)
- TCF12 (transcription factor 12)
- BAG2 (BAG cochaperone 2)
- LRRC59 (leucine rich repeat containing 59)

Decreased expression (45):
ZMIZ1, OXA1L, LDHD, SLC7A5, ST6GALNAC2, CNDP2, TNFRSF21, GTPBP8, IARS2, DHRS7, HERPUD1, NISCH, PKIG, PRPF4, SCAND1, RALA, ACAA1, EIF5, PCK2, ATF6, NRIP1, DNAJB14, EGF, GTF2H3, DCK,
ABCC8, KIAA0513, CCDC177, ABHD18, SNCB, GET1, PRR11, DNAJB6, RPGRIP1, FIS1, GABRA1, TBX2, SNAP29, DRC4, FBXO2, IQSEC2, DOC2A, GRB7, EPM2AIP1, AHDC1
